Organism: Homo sapiens
Source: Enrichr library LINCS L1000 Chem Pert
Set type: genes differentially expressed after treatment with a drug or compound
Resource: https://clue.io/

Up-regulated or higher (82):
ADAMTS8, ADCK2, ADCYAP1, AIF1, ANKRA2, ATP2B1, ATXN10, BBIP1, CA5BP1, CACNA1D, CAMK2B, CASP1, CDKN2A, CEACAM5, CFH, CLEC7A, CLOCK, CMAS, CTAGE11P, CTSS, CTSZ, DOCK6, DPM2, DPYSL4, DR1,
DTNA, DUSP11, EDEM3, EI24, EIF5A, EPS15, ESR1, FAM131B, HAVCR1, HDC, HNRNPA3, HOXB8, HSPG2, HTR2C, HTR3A, HTR5A, IGFBP1, INHBE, ISL1, ISYNA1, ITGB5, JPT2, JUN, KDM4A, LMX1B,
LOXL2, MTMR1, MTMR7, NPFFR1, NPM1, NPM3, NR0B2, NR2E3, NR3C1, OCEL1, PDE4DIP, PGRMC1, PIK3C3, PIP, PIP4K2A, PKP3, PPFIBP2, PPIA, PPP2R5B, PPP6R1, PRKCI, RTN3, TAOK2, TCOF1, TDRD3,
TNFAIP8, TNPO2, UBAP2L, VWA7, WASHC3, XPNPEP2, ZNF329

Down-regulated or lower (148):
- LAGE3 (L antigen family member 3)
- CRK (CRK proto-oncogene, adaptor protein)
- CEP43 (centrosomal protein 43)
- FN3K (fructosamine 3 kinase)
- SLC19A1 (solute carrier family 19 member 1)
- PLXNA1 (plexin A1)
- IKBKB (inhibitor of nuclear factor kappa B kinase subunit beta)
- PLS1 (plastin 1)
- CHIC2 (cysteine rich hydrophobic domain 2)
- EIF1 (eukaryotic translation initiation factor 1)
- CCDC88A (coiled-coil and HOOK domain protein 88A)
- OXCT1 (3-oxoacid CoA-transferase 1)
- RETREG2 (reticulophagy regulator family member 2)
- ADD3 (adducin 3)
- CCDC144A (coiled-coil domain containing 144A)
- MYL9 (myosin light chain 9)
- ATP6V1C1 (ATPase H+ transporting V1 subunit C1)
- CDS1 (CDP-diacylglycerol synthase 1)
- SMNDC1 (survival motor neuron domain containing 1)
- CD86 (CD86 molecule)
- FGFR2 (fibroblast growth factor receptor 2)
- CAPNS1 (calpain small subunit 1)
- FERMT2 (FERM domain containing kindlin 2)
- FPR1 (formyl peptide receptor 1)
- ANXA11 (annexin A11)
- CAPN1 (calpain 1)
- DDR1 (discoidin domain receptor tyrosine kinase 1)
- CAPN2 (calpain 2)
- EML3 (EMAP like 3)
- CYB561D2 (cytochrome b561 family member D2)
- TMEM259 (transmembrane protein 259)
- CYP1A1 (cytochrome P450 family 1 subfamily A member 1)
- ANKRD12 (ankyrin repeat domain 12)
- DRD3 (dopamine receptor D3)
- CHRNA6 (cholinergic receptor nicotinic alpha 6 subunit)
- EEF1D (eukaryotic translation elongation factor 1 delta)
- GRB14 (growth factor receptor bound protein 14)
- ATRX (ATRX chromatin remodeler)
- GZMH (granzyme H)
- HFE (homeostatic iron regulator)
- GPR161 (G protein-coupled receptor 161)
- BNC2 (basonuclin zinc finger protein 2)
- ATP8B4 (ATPase phospholipid transporting 8B4 (putative))
- LSR (lipolysis stimulated lipoprotein receptor)
- ELAVL1 (ELAV like RNA binding protein 1)
- LST1 (leukocyte specific transcript 1)
- EED (embryonic ectoderm development)
- SIKE1 (suppressor of IKBKE 1)
- ESRRA (estrogen related receptor alpha)
- ASIC3 (acid sensing ion channel subunit 3)
- C2CD2 (C2 calcium dependent domain containing 2)
- LYRM1 (LYR motif containing 1)
- CRY2 (cryptochrome circadian regulator 2)
- CDC25A (cell division cycle 25A)
- ADGRE3 (adhesion G protein-coupled receptor E3)
- CD81 (CD81 molecule)
- CDKN1A (cyclin dependent kinase inhibitor 1A)
- BCKDHB (branched chain keto acid dehydrogenase E1 subunit beta)
- CCL5 (C-C motif chemokine ligand 5)
- FETUB (fetuin B)
- GABRG2 (gamma-aminobutyric acid type A receptor subunit gamma2)
- CCKBR (cholecystokinin B receptor)
- ZC2HC1C (zinc finger C2HC-type containing 1C)
- TGFBR2 (transforming growth factor beta receptor 2)
- ACSL3 (acyl-CoA synthetase long chain family member 3)
- C19orf53 (chromosome 19 open reading frame 53)
- COPB2 (coat protein complex I subunit beta 2)
- COL6A1 (collagen type VI alpha 1 chain)
- CETN3 (centrin 3)
- QTMAN (queuosine-tRNA mannosyltransferase)
- CDX4 (caudal type homeobox 4)
- YJU2 (YJU2 splicing factor homolog)
- PSME1 (proteasome activator subunit 1)
- BCAT1 (branched chain amino acid transaminase 1)
- CDK9 (cyclin dependent kinase 9)
- FAM13A (family with sequence similarity 13 member A)
- NUP133 (nucleoporin 133)
- PIK3R3 (phosphoinositide-3-kinase regulatory subunit 3)
- ACAT2 (acetyl-CoA acetyltransferase 2)
- SDHAF3 (succinate dehydrogenase complex assembly factor 3)
- SOX11 (SRY-box transcription factor 11)
- CRYGC (crystallin gamma C)
- SHB (SH2 domain containing adaptor protein B)
- ATP7A (ATPase copper transporting alpha)
- SKP1 (S-phase kinase associated protein 1)
- EMC9 (ER membrane protein complex subunit 9)
- GPER1 (G protein-coupled estrogen receptor 1)
- GOLPH3L (golgi phosphoprotein 3 like)
- CAMKK2 (calcium/calmodulin dependent protein kinase kinase 2)
- CASP3 (caspase 3)
- TP53BP2 (tumor protein p53 binding protein 2)
- QTGAL (queuosine-tRNA galactosyltransferase)
- NIBAN1 (niban apoptosis regulator 1)
- RAB27A (RAB27A, member RAS oncogene family)
- JADE2 (jade family PHD finger 2)
- HPRT1 (hypoxanthine phosphoribosyltransferase 1)
- FLJ11292
- TPD52L2 (TPD52 like 2)
- ZMYM2 (zinc finger MYM-type containing 2)
- FBXO11 (F-box protein 11)
- ASGR2 (asialoglycoprotein receptor 2)
- FGF2 (fibroblast growth factor 2)
- ICA1 (islet cell autoantigen 1)
- CD84 (CD84 molecule)
- COPZ2 (coat protein complex I subunit zeta 2)
- CNGB1 (cyclic nucleotide gated channel subunit beta 1)
- TIMM17B (translocase of inner mitochondrial membrane 17B)
- ATP6V0C (ATPase H+ transporting V0 subunit c)
- CD33 (CD33 molecule)
- GRN (granulin precursor)
- CHKB (choline kinase beta)
- HNRNPH2 (heterogeneous nuclear ribonucleoprotein H2)
- PROS1 (protein S)
- ILRUN (inflammation and lipid regulator with UBA-like and NBR1-like domains)
- FCAR (Fc alpha receptor)
- G6PC2 (glucose-6-phosphatase catalytic subunit 2)
- FAM163A (family with sequence similarity 163 member A)
- CD14 (CD14 molecule)
- APOC4 (apolipoprotein C4)
- CLN3 (CLN3 lysosomal/endosomal transmembrane protein, battenin)
- COMMD9 (COMM domain containing 9)
- DCTN1 (dynactin subunit 1)
- GAP43 (growth associated protein 43)
- EP300 (EP300 lysine acetyltransferase)
- CNOT4 (CCR4-NOT transcription complex subunit 4)
- CRYGB (crystallin gamma B)
- BRD3 (bromodomain containing 3)
- PKLR (pyruvate kinase L/R)
- ALDH4A1 (aldehyde dehydrogenase 4 family member A1)
- CLTCL1 (clathrin heavy chain like 1)
- ABCC6 (ATP binding cassette subfamily C member 6)
- CORO1A (coronin 1A)
- AMD1 (adenosylmethionine decarboxylase 1)
- ABHD2 (abhydrolase domain containing 2, acylglycerol lipase)
- CALR (calreticulin)
- ATP2A3 (ATPase sarcoplasmic/endoplasmic reticulum Ca2+ transporting 3)
- KIFBP (kinesin family binding protein)
- CMA1 (chymase 1)
- ASH1L (ASH1 like histone lysine methyltransferase)
- BABAM2 (BRISC and BRCA1 A complex member 2)
- GATA3 (GATA binding protein 3)
- UBE3B (ubiquitin protein ligase E3B)
- BRCA2 (BRCA2 DNA repair associated)
- ARHGAP35 (Rho GTPase activating protein 35)
- ZNF862 (zinc finger protein 862)
- GRK3 (G protein-coupled receptor kinase 3)
- ANKRD36BP2 (ankyrin repeat domain 36B pseudogene 2)
- ETNK2 (ethanolamine kinase 2)

Set: CPC014 VCAP 24H-hy-11001-10.0
